Set: KCNA1
Species: Homo sapiens
Database: Harmonizome dataset LINCS L1000 CMAP CRISPR Knockout Consensus Signatures
Description: potassium channel, voltage gated shaker related subfamily A, member 1. This gene encodes a voltage-gated delayed potassium channel that is phylogenetically related to the Drosophila Shaker channel. The encoded protein has six putative transmembrane segments (S1-S6), and the loop between S5 and S6 forms the pore and contains the conserved selectivity filter motif (GYGD). The functional channel is a homotetramer. The N-terminus of the channel is associated with beta subunits that can modify the inactivation properties of the channel as well as affect expression levels. The C-terminus of the channel is complexed to a PDZ domain protein that is responsible for channel targeting. Mutations in this gene have been associated with myokymia with periodic ataxia (AEMK). [provided by RefSeq, Jul 2008] (NCBI Entrez Gene Database, 3736)
Link: https://ncbi.nlm.nih.gov/gene/3736
Set type: gene perturbation
Association: gene-gene associations by differential expression of gene A following perturbation of gene B
Measurement: gene expression by L1000 assay

Increased expression (250):
AQP3, RPS4Y1, CA2, SMAD3, KRT6A, JCHAIN, TCTA, KDM5D, PI3, KRT6B, GPX3, BLVRB, KRT16, IRF8, GAL, TARBP1, PITX1, CLTB, RUNX3, LYPD3, ABLIM1, COG7, AKR1B10, SERPINB2, PDZK1IP1,
PLVAP, EIF1AY, CALML5, YTHDF1, RAI14, HSP90B2P, LY6D, PUF60, HEY1, TRIM29, EEF1A2, GRB7, CD58, TGFBI, SOX9, HTRA2, TRIB3, CSTA, SPRR1B, MRPS12, H1-2, RNF167, TUBB2A, ACOT9, ITM2C,
GALC, BBOX1, LIMA1, SLAMF7, LAPTM4B, TRIP6, KLK10, MXRA7, CYB5A, CALML3, SPRR1A, SPON1, S100A14, GRN, GSTP1, PHB1, HMGCS1, PPDPF, SERPINB3, ALDH3A1, BEX3, AMDHD2, IFI44L, KRT1, HPRT1,
CLCA2, CCNE1, DNAJA3, SERPINB6, KLK5, ATP10A, CFLAR, ADCY7, PFKP, EXT1, SLC25A1, HMG20B, NME4, DCK, RHCG, NHP2, ANXA2P2, FXYD2, CST7, POP5, CDH6, REXO2, EZR, FSCN1, ALOX5AP,
PRPS1, SLPI, ACTN1, SPATS2L, SIX2, RHOF, TPM4, KRT17, TM4SF1, SYNGR2, CCN2, SPOCK2, CHAC1, CNPY3, IFI27, SH3BP4, EGLN3, BAMBI, NSFL1C, SERPINB4, GYPC, KLF6, KLK11, NEDD9, DNAJB6,
SLC2A4RG, ZYX, RPP40, SDF2L1, DIPK1A, COG2, KRT10, ACLY, MMP10, NQO1, DSG1, EDN1, GALNT14, BCL11A, SLURP1, GPR65, RHOA, HMOX1, CTSD, CCL17, FKBP11, PGF, MXI1, NT5DC2, SLC2A1,
ARID5B, RHOB, NSUN5, RRAGD, INHBB, BAALC, CCN3, ASS1, DEFB4A, ASNS, PLAU, EAF2, AMZ2, ALDH5A1, GM2A, ADAMTS1, BATF3, CA12, ACTN4, GJA1, FKBP4, SERPINB1, ITGB4, SERPINB5, PROM1,
MYDGF, MELK, SLC12A7, RFC2, FASN, PSMD10, COL4A2, REG1A, ABCA7, CSRP2, TRIP10, QDPR, SUGCT, USP18, SPRR2B, TNFSF10, CLNS1A, HSPB1, AADAC, CDSN, SHC1, GSTA4, KLF9, BMP7, S100A9,
UCK2, HSD17B8, STUB1, AKR1C3, SERPINB9, PTPN7, LSP1, SLC2A5, FAM30A, SCGB2A2, MCAM, RBCK1, ATP6V1D, CASP7, CYTH4, CAPNS1, HOPX, NEU1, ITGA3, MAGEB2, TRIB2, RBM47, NES, SPATA20, NOP16,
COL18A1, NDRG4, BZW2, LITAF, ARMCX6, MATK, PNPO, TNFRSF1A, INHBA, P2RY14, KLK7, TNFAIP2, LRP4, ATP5MC1, KLK8, SMYD3, ATF7IP, AQP1, ABHD4, PALLD, PPIC, CXCL5, ECI2, SLC6A14, PRPF6

Decreased expression (250):
PCP4, MGP, CCP110, XIC, NBPF10, THBS1, PCDH9, ESR1, SMC1A, GOLGA8A, GREB1, SCARB2, PEG3, PTGIS, CTSZ, RAD23B, ALDH1A1, IGF1, TBC1D9, SLC26A2, WSB1, GAS1, CADPS2, HIPK3, ARL6IP1,
MOXD1, ADCY1, RBBP8, MEF2C, UPF3A, SFRP4, NRN1, MXRA5, SPINK1, COL1A2, OGN, F3, CDH2, AGPAT5, MYH11, PDCD4, DMD, SFRP1, SCAMP1, SEMA3C, ANO1, KIF1A, BRD2, ZBTB18, CD9,
DPYD, FKBP5, C7, SCD5, TSPYL5, LMO3, ZNF423, PBX1, SFPQ, IGFBP1, GLUL, HS3ST3A1, LEF1, ACVR1, ALB, CAPN6, ELOVL2, PTPRD, PDGFRL, REV3L, PDGFC, SPIN1, F13A1, CD163, SSX2IP,
FBN2, ENPP1, MSANTD2, HAT1, DCPH1, WT1, KCND3, ING3, ABAT, RAG1, AGR2, INTS6, FNBP1L, COL3A1, DACH1, ALDH1A2, HMGB2, TSPAN5, CALCA, GPSM2, CES1, ANPEP, LAMB1, C3AR1, PLN,
NLGN4X, ASPN, PENK, PRRX1, MBNL1, KRCC1, ARHGAP6, HMGB1, RAD21, SLIT2, FBLN1, SERINC5, TMEM47, ZC3H13, PITX3, NUP133, PSD3, APOD, DHRS2, CIAPIN1, LTBP1, NT5E, DPY19L2P2, NPM3, IQCK,
IL6ST, DMXL2, PDIA3, GNA14, CILP, SMC2, CYP2E1, NEAT1, DLK1, AZF1, IFT81, GNAS, SNX1, CYP1B1, NAV2, TXNIP, EIF1AX, FUBP1, RHOBTB3, ITPR1, ZWILCH, BEX1, BRINP1, SERPINA3, FBXO21,
KLHL23, TDO2, ARHGAP32, PLSCR4, WASF1, KAT6B, PRPF40A, NACC2, DCN, MAOA, SHTN1, NUDT21, STEAP1, TXNDC9, PTP4A2, SLC19A2, STAG2, HOXC6, WIF1, GAD1, PDZRN3, CHST1, DNAJB4, MEG3, THBS4,
SORBS1, CAPZA2, CYP39A1, PGAP1, KHDC4, MT1M, SRPK2, NKX2-1, BTG2, MB, PRRC2C, FRS2, RAB11FIP2, DDX3X, GNG11, NRXN3, SRSF11, NUDT11, RTN3, IL1R1, CRISPLD2, SCG5, PDE1A, HMGB3, ANKRD12,
CCL14, LYN, KDM6A, NANOG, PALMD, ASCL1, SNX7, GLS2, DCLK1, IGF2BP3, PGR, ADGRG2, NELL1, FAM13B, YTHDF3, KMT5B, IFT74, ISLR, RAB11A, FPR1, EMX2, NPY1R, PPP1R3C, TMEM158, C2CD5,
ZBTB20, ADGRL2, HSD17B6, PCCA, TAF9B, PHACTR2, CDO1, ZFPM2, PEG10, RAP2A, STEAP3, TARDBP, RMI1, EIF5A, COL14A1, HCRTR1, SLC35E3, TGOLN2, SMARCA1, MTF2, CKS2, DZIP1, RSBN1, GPRASP1, SLC22A3
